Organism: Homo sapiens
Source: Enrichr library RNAseq Automatic GEO Signatures Human
Set type: genes differentially expressed between conditions of a GEO RNA-seq study

Up-regulated or higher (250):
ABCA13, ADAMTS19, ADAMTS20, ADAMTS9, ADGRF5P2, ADM, AGR3, ALOX15, ANKRD33B, ANLN, ANP32E, ANXA3, APELA, ARHGAP11A, ARID3A, ASPM, AURKA, AXIN2, BAIAP2L1, BARHL1, BARHL2, BMP4, BMPR1A, BRCA1, BRIP1,
BUB1, C1orf115, C1QL3, CBLN1, CCDC152, CDCA2, CDK18, CECR2, CEMIP2, CENPF, CENPN, CENPW, CLDN5, CLDN6, CLIC6, CNN2, CNTNAP3, COL18A1, COL4A6, COL9A1, COL9A2, CRABP1, CRABP2, CREB3L2, CST2,
CXCL5, CYP2S1, DAB2, DAZL, DBX1, DDIAS, DEPDC1, DKK2, DLGAP5, DMKN, DMRT3, DMRTA2, DOCK8, EMILIN3, EMP2, EMX1, EPHA7, EPOP, ERO1B, ESPL1, EXT1, FAM117A, FAM124A, FANCI, FBN2,
FGFR3, FIGNL2, FILIP1, FLNB, FMO1, FOXH1, FREM1, FST, FZD7, GALNT12, GALNT7, GAS1, GCNT1, GDF5, GDF7, GINS4, GLI3, GLP1R, GPA33, GPC3, GPR143, GRM8, GULP1, HJURP, HMMR,
HOXA1, HOXA2, HOXB1, HOXB2, HOXB3, HTR2C, ID1, ID3, IFITM2, IGF2BP3, IL18RAP, IL4R, INAVA, ISM1, ITGA2, ITM2A, KANK4, KBTBD8, KCNJ13, KIF14, KIF18A, KIF18B, KIF20B, KIRREL2, KLHL14,
KNL1, KRT8, L1TD1, LARGE2, LGI1, LIM2, LIN28A, LLGL2, LLNLF-173C4.2, LMX1A, LPCAT2, LRRN1, LSR, MAD2L1, MAMDC2, MCM8, MECOM, MET, MIS18BP1, MKI67, MMRN1, MS4A8, MSX1, MSX2, NCAPD2,
NCAPG, NDC1, NDST4, NECTIN2, NEUROD1, NEUROD2, NEUROD4, NEUROG1, NEUROG2, NHLH1, NID2, NMRK2, NR2F1, NR2F2, NR6A1, OLIG3, PAPPA2, PARPBP, PAX2, PAX6, PDGFRA, PELI2, PHLDB2, PIP5K1B, PLAC9,
PMCH, PMEL, POLQ, PRKCG, PRTG, PTER, PTPN13, PTPRU, RASL11B, RFLNB, RGS5, RIPPLY3, ROR2, RP11-397G17.1, RP11-467J12.4, RRM2, RSPO1, RSPO2, RSPO3, SACK1D, SALL4, SCUBE3, SDK2, SERPINF1, SFRP2,
SGO1, SHISA3, SIX4, SKP2, SLC16A10, SLC17A7, SLC2A4, SLC38A4, SLC7A6, SLC7A8, SLFN13, SLIT3, SMC4, SMO, SOST, SOSTDC1, SPAG5, SPX, SSTR2, STT3B, SULT1E1, TCF7, TFAP2C, TGIF2, THBS1,
TICRR, TIMELESS, TM4SF1, TM4SF18, TMEM123, TMEM132C, TMEM132D, TPBG, TRAM1, TRH, TRIM71, TRPV3, TSPAN9, TTK, TTR, VIT, WNT1, WNT2B, WNT3A, WNT4, WNT7B, WNT8B, YAP1, ZDBF2, ZNF185

Down-regulated or lower (250):
TRIM9, IQSEC3, ARHGEF10L, INPP1, PI4KA, ABCG4, CNIH2, NEURL1, FBXO6, TUBA1A, DPF1, KIF3C, CLIP2, OR2W3, PADI2, FEZ1, RGS12, SEPTIN3, KCNK6, FBXL16, SDC3, HIP1R, L1CAM, DSCAM, PEG10,
RP11-17M15.2, ADAMTS10, STXBP1, ACAP3, WWTR1, PIK3R3, CCDC28B, EHBP1L1, DACT3, NCS1, JAG2, ABLIM3, C11orf96, VGF, ADGRA1, EGR1, ENC1, PDE8A, ZNF862, KIF5A, GRAMD1C, RAC3, GPR88, MAGEL2, ZMIZ2,
GABRA1, TUBB2A, ARL8A, SYT5, PDE4B, SLC25A29, ARTN, SLC10A4, DGKZ, AGAP2, BTN3A1, BMERB1, PPP2R2C, CALY, TP53INP2, SCN2B, SIDT1, RP4-669L17.8, HCN3, GRIN2D, GOLGA7B, ZC3H11D, SYNGR1, TSPAN7, PPP2R2B,
APBA2, NAT16, LYSMD2, SIRT2, ABLIM2, FOLH1, SERTAD4, MAST1, CTIF, CXXC4, BCAN, CDK20, PCYT1B, GP1BB, DNM1, ADGRL1, NTN1, LRRC75B, SOX8, LRFN2, SGSM1, GABBR1, TRAPPC14, DNAAF9, BMS1P10,
MAPK8IP1, CDKN1A, CCDC85A, ZBTB46, AP3B2, PRRX1, ADAM1A, SPON1, TACR1, OPRL1, MATCAP1, FCRL5, EMP1, TMEM145, DPYSL3, CDKN2D, RPS6KL1, MRAS, TTC9, FABP5, WFDC1, SCRG1, CEP170B, GAREM2, NDP,
NEGR1, AK1, TMEM179, GPLD1, PODXL2, SELENOW, GRIN1, STX1B, MARCHF4, CHST1, ADORA2B, STK32A, LRFN5, CBLN2, TRIM3, PRKAR1B, INSYN1, TRIM69, DCHS2, STOML1, MANSC1, NDRG4, ARNT2, CCNI2, EVL,
PXDC1, NAALAD2, RFTN1, DLG2, LDB2, SPRYD3, RIC3, STX1A, PLPPR2, POU3F4, LMTK3, VSTM2A, FAAH, KIAA1549L, VWC2, LMTK1, C2, GAP43, SLC6A1, CAMTA2, PCDHB10, KLF2P1, ANKRD13D, EPHB1, NRG1,
CNDP1, METRN, PDZD7, ACSBG1, CELF6, REEP2, NIBAN3, CELF4, ANKRD24, TCEAL6, SYP, TCEAL7, CHL1, FBXO15, SAT1, RADX, PCDHAC2, BPHL, MRNIP, DDX25, PACS2, SH3BP5, PTPRN2, STAT3, COL28A1,
LY6H, ALK, FABP5P7, CACNB1, HIVEP3, PSD, SORCS3, ZBTB7C, NXPH1, JUNB, TNR, ENO2, SEPTIN5, ITPK1, DOK4, PSD2, CADM4, AJM1, ASCL1, MAPT, PTPN5, MAPRE3, WSB2, LHFPL4, TPO,
RP11-20I23.3, RP11-749H20.3, TAC1, CNTNAP4, KIF21B, CC2D1A, UNC13C, CDH8, RALGDS, ADAM29, SMARCD3, GNAL, GPX3, DISP2, ZACN, TMEM59L, GRM4, CLEC2B, RIT2, ATXN7L2, MCF2L, GALNT9, BICDL1, TRPC7, NALCN

Set: Disruption Grin2B Impairs Neurons GSE114685 1
Study: GSE114685
